Organism: Mus musculus
Source: Enrichr library RNAseq Automatic GEO Signatures Mouse
Set type: genes differentially expressed between conditions of a GEO RNA-seq study

Up-regulated or higher (250):
2310030G06Rik, Abcc8, Ackr4, Acot13, Acsl1, Adgrd1, Adh1, Aebp1, Agt, Ak1, Aldh1l1, Aldh3a1, Ap3s1-ps1, Apbb2, Apoa1, Apoa4, Apol9a, Ascl1, Atp4a, Atp4b, Atp5mc1, Atp5mg, Atp5pd, Avpi1, Bace2,
Bpifb1, C6, Cadm1, Capn10, Capn9, Casp6, Cav1, Ccdc120, Ccl12, Cd209a, Cd300e, Cd4, Cd5l, Cdc42ep2, Cdhr2, Cdkn2b, Ces1f, Ces2a, Ces2c, Ch25h, Chchd10, Ckb, Clec4b1, Clgn, Clmn,
Cma1, Col14a1, Col6a2, Coq8a, Cox5b, Cox6a1, Cox6b1, Cox7a1, Coxfa4l3, Cpa3, Creb3, Csrp2, Cst11, Cst8, Ctif, Ctla2b, Cwc25, Cyb561, Cyp11a1, Cyp2b10, Cyp2s1, Dbn1, Dclk1, Dcn, Ddt,
Dele1, Dgcr6, Dmbx1, Dpy19l3, Dusp4, Dusp8, Dvl1, Efemp1, Enpep, Epcip, Esrrg, Fa2h, Fabp12, Fat3, Fcer1a, Fgf1, Fhl1, Fndc1, Gata2, Gga2, Ggact, Gkn1, Glod5, Glrx5, Glt28d2,
Gm10039, Gm12418, Gm14117, Gm14719, Gm2223, Gm28042, Gm7816, Gm9923, Gnat3, Gpt2, Gsta1, Gsta2, Gsta5, Gstk1, Gstm1, Gstm7, Gstp1, Gstt1, Hadhb, Hba-a2, Hbb-bs, Hbb-bt, Hint3, Hpgd, Hsd17b10,
Hsd17b2, Hsd17b6, Ifi27l2b, Ift70a1, Igdcc4, Igfbp2, Igfbp6, Bri3, Itprid1, Kazn, Kcne2, Kif5c, Kit, Klhl13, Krt20, Kxd1, Lag3, Ldhb, Lgals9, Lilra5, Lsm14b, Lum, Lypd8, Matn2, Mcpt1,
Mcpt2, Mgst2, Micos13, Cblif, Miga2, Mlycd, Mreg, Msrb2, Muc16, Mylpf, Neu2, Nid1, Nme4, Nphs2, Ntf3, Olfm4, Opa3, Pakap, Pam16l, Pappa, Paqr5, Pcbp3, Pde1c, Pdlim4, Plet1,
Pllp, Pou2f3, Ppargc1a, Prss23, Psapl1, Psca, Ptgr1, Ptprr, Rassf7, Rbm20, Rep15, Rfxank, Rgs13, Rhbdd2, Rhoc, Rnase1, Rnf170-ps, Rph3al, Rpusd2, S100a1, S100g, Scd1, Sdhd, Sdr9c7, Sec14l4,
Sectm1b, Serping1, Sfxn3, Sh2d6, Sh2d7, Shisa4, Slamf9, Slc16a5, Slc1a2, Slc25a35, Slc29a2, Slc2a10, Slc2a5, Slc43a3, Slco2a1, Smim20, Smim24, Sod1, Spib, Spink4, St8sia6, Stradb, Svip, Sycn, Tada2b,
Tcea3, Thap2, Tmem171, Tmem238l, Tmprss9, Tnfrsf9, Tnni3, Tns2, Tpsab1, Tpsb2, Trib2, Trp53inp2, Trpm5, Tsku, Tspan9, Tst, Ttc9, Uqcr10, Usp20, Ust, Vcam1, Vldlr, Ybx2, Yju2b, Ypel2

Down-regulated or lower (250):
Aadac, Abcd2, Abcg3, Alox12e, Alox15, Alpi, Apbb1ip, Apobr, Arg1, Arhgap15, Arhgap30, Arid3a, Arid4a, Arid4b, Art2a, Atad2b, Atp8b4, BC030867, BC055324, Bdp1, Bin2, Bltp3a, Btg1, Btg2, C1rl,
Ca4, Casp8ap2, Ccdc88b, Ccl25, Ccr3, Ccrl2, Cd274, Cd300lf, Celf2, Cenpe, Cep192, Cep250, Chaf1b, Chd2, Chd7, Chia1, Chic2, Cish, Ckap5, Clcn5, Clec4e, Creb1, Crtc3, Cxcl2, Cxcr2,
Cybb, Dcaf1, Dcp2, Ddx10, Ddx3y, Ddx46, Dhx58, Diaph3, Dipk2a, Dis3, Dlgap5, Dnajc24, Dusp1, Dzip3, Eea1, Epc2, Eri1, Esco1, Evi2, Evi2b, F10, Fabp4, Fanca, Fbxw17, Fes,
Flt1, Fos, Fosb, Galnt6, Gapt, Gata1, Gbp7, Gbp8, Gbp9, Gcnt2, Gm13123, Gm16867, Gm20056, Gm43213, Gm9385, Gnal, Gpr68, Gvin1, Gvin3, H2-Q6, H2-T24, Hacd4, Hells, Hif1a, Hltf,
Hspa1a, I830077J02Rik, Ier5, Ifi206, Ifi209, Ifi211, Ifi213, Ifih1, Ifit2, Il33, Ing1, Itga4, Itpkb, Jak2, Kcnd1, Kdm7a, Kif20b, Kmt2e, Ksr2, Ktn1, Lmln, Lrp8, Lrrk2, Ly6c2, Lyst,
Mef2a, Hgf, Met, Mettl5, Morc3, Mphosph9, Mthfd1l, Mtmr10, Mycbp2, Myo1f, Myo5a, Naip5, Nek2, Nfkbid, Nin, Nipbl, Notch1, Nr3c1, Nsd1, Nsd2, Nsrp1, Nup210l, Ogfr, Ogfrl1, Osm, Parp1,
Parp14, Pbk, Pde4b, Pepf, Phf14, Phf3, Pik3ap1, Pik3cd, Pim1, Pla2g7, Plcb2, Plcl2, Plk4, Pofut2, Polq, Ppil4, Ppp1r15a, Ppp3ca, Prg2, Prkar2b, Prkd3, Prokr1, Prpf40a, Prr11, Prrc2c,
Ptgdr2, Ptgs2, Ptprc, Pygl, Rab44, Rbm27, Rcn2, Rgs1, Rgs2, Rmi2, Zfp36, Rock1, Rrm2, Samd5, Samhd1, Sass6, Sell, Serpina11, Serpinb2, Sgk3, Sgo2a, Sh3kbp1, Siglec1, Slc36a2, Slc9a7,
Slfn1, Slfn3, Slfn5, Slfn8, Smarca2, Smc2, Smc3, Smchd1, Smg1, Snx20, Sp140, Spata2l, Spon1, Srp54a, Stat1, Stil, Strn, Supt16, Syne1, Tgds, Tgm2, Thap6, Thbs1, Thrap3, Tmed5,
Tmem131, Tmem170b, Tmigd3, Tns4, Top2a, Top2b, Trim27, Trim30a, Trim30b, Trps1, Tslp, Ttf2, Ubash3b, Uhrf1, Usp16, Usp25, Zbp1, Zcchc2, Zeb2, Zfp36l2, Zfp40, Zfp709, Zfp760, Zfp85

Gene list: Il-33 Metaplasia Polarization Stomach GSE77195 1
Study: GSE77195
